Gene set: EGF-MCF7
Species: Homo sapiens
Database: Enrichr library LINCS L1000 Ligand Perturbations
Set type: genes differentially expressed after treatment with a ligand
Resource: https://clue.io/

Up-regulated or higher (146):
- IGL (immunoglobulin lambda locus)
- C3orf52 (chromosome 3 open reading frame 52)
- NIBAN1 (niban apoptosis regulator 1)
- SMC1A (structural maintenance of chromosomes 1A)
- GALNT12 (polypeptide N-acetylgalactosaminyltransferase 12)
- ANXA1 (annexin A1)
- VNN1 (vanin 1)
- LAMC2 (laminin subunit gamma 2)
- LIF (LIF interleukin 6 family cytokine)
- KDELR3 (KDEL endoplasmic reticulum protein retention receptor 3)
- IGHM (immunoglobulin heavy constant mu)
- PLOD2 (procollagen-lysine,2-oxoglutarate 5-dioxygenase 2)
- NR4A3 (nuclear receptor subfamily 4 group A member 3)
- TTC3 (tetratricopeptide repeat domain 3)
- PERP (p53 apoptosis effector related to PMP22)
- KLF2 (KLF transcription factor 2)
- KLHDC2 (kelch domain containing 2)
- IL2RG (interleukin 2 receptor subunit gamma)
- TIMP3 (TIMP metallopeptidase inhibitor 3)
- CCDC86 (coiled-coil domain containing 86)
- EGR1 (early growth response 1)
- ENO2 (enolase 2)
- THBS4 (thrombospondin 4)
- DAPK1 (death associated protein kinase 1)
- BHLHE40 (basic helix-loop-helix family member e40)
- SORBS2 (sorbin and SH3 domain containing 2)
- SLC7A5 (solute carrier family 7 member 5)
- PHLDA1 (pleckstrin homology like domain family A member 1)
- CCND1 (cyclin D1)
- TNFRSF12A (TNF receptor superfamily member 12A)
- RAB9A (RAB9A, member RAS oncogene family)
- SPINT2 (serine peptidase inhibitor, Kunitz type 2)
- RAB31 (RAB31, member RAS oncogene family)
- MYC (MYC proto-oncogene, bHLH transcription factor)
- ITM2A (integral membrane protein 2A)
- GPER1 (G protein-coupled estrogen receptor 1)
- PHLDA2 (pleckstrin homology like domain family A member 2)
- CRISPLD2 (cysteine rich secretory protein LCCL domain containing 2)
- SLC27A2 (solute carrier family 27 member 2)
- INPP4B (inositol polyphosphate-4-phosphatase type II B)
- SH2D1A (SH2 domain containing 1A)
- CST7 (cystatin F)
- GSPT1 (G1 to S phase transition 1)
- FOSB (FosB proto-oncogene, AP-1 transcription factor subunit)
- RAB40B (RAB40B, member RAS oncogene family)
- GLS (glutaminase)
- MAGED2 (MAGE family member D2)
- ELOVL5 (ELOVL fatty acid elongase 5)
- PDLIM5 (PDZ and LIM domain 5)
- RCAN1 (regulator of calcineurin 1)
- VEGFA (vascular endothelial growth factor A)
- PI3 (peptidase inhibitor 3)
- ALDH2 (aldehyde dehydrogenase 2 family member)
- FXYD2 (FXYD domain containing ion transport regulator 2)
- LITAF (lipopolysaccharide induced TNF factor)
- GNB5 (G protein subunit beta 5)
- GPX3 (glutathione peroxidase 3)
- CCL19 (C-C motif chemokine ligand 19)
- MAFF (MAF bZIP transcription factor F)
- BATF3 (basic leucine zipper ATF-like transcription factor 3)
- LYSET (lysosomal enzyme trafficking factor)
- DUSP1 (dual specificity phosphatase 1)
- KRT17 (keratin 17)
- CHI3L1 (chitinase 3 like 1)
- ME1 (malic enzyme 1)
- SLC37A4 (solute carrier family 37 member 4)
- GCLC (glutamate-cysteine ligase catalytic subunit)
- CARD10 (caspase recruitment domain family member 10)
- MAP3K5 (mitogen-activated protein kinase kinase kinase 5)
- ANKRD10 (ankyrin repeat domain 10)
- PTGES (prostaglandin E synthase)
- TUBB6 (tubulin beta 6 class V)
- HBEGF (heparin binding EGF like growth factor)
- F2RL1 (F2R like trypsin receptor 1)
- SLC1A4 (solute carrier family 1 member 4)
- CD59 (CD59 molecule (CD59 blood group))
- KRT6B (keratin 6B)
- SPRED2 (sprouty related EVH1 domain containing 2)
- RNPS1 (RNA binding protein with serine rich domain 1)
- EIF1AX (eukaryotic translation initiation factor 1A X-linked)
- G0S2 (G0/G1 switch 2)
- LAMB3 (laminin subunit beta 3)
- ENPP2 (ectonucleotide pyrophosphatase/phosphodiesterase 2)
- BZW1 (basic leucine zipper and W2 domains 1)
- ADO (2-aminoethanethiol dioxygenase)
- TRBC1 (T cell receptor beta constant 1)
- DUSP6 (dual specificity phosphatase 6)
- KRT14 (keratin 14)
- TPM4 (tropomyosin 4)
- MET (MET proto-oncogene, receptor tyrosine kinase)
- HACD1 (3-hydroxyacyl-CoA dehydratase 1)
- KLK10 (kallikrein related peptidase 10)
- EGR2 (early growth response 2)
- NOTCH3 (notch receptor 3)
- EPAS1 (endothelial PAS domain protein 1)
- SDC4 (syndecan 4)
- PRKAR2B (protein kinase cAMP-dependent type II regulatory subunit beta)
- NQO1 (NAD(P)H quinone dehydrogenase 1)
- KRT16 (keratin 16)
- SULF1 (sulfatase 1)
- STC2 (stanniocalcin 2)
- PCK1 (phosphoenolpyruvate carboxykinase 1)
- ANXA10 (annexin A10)
- CASP7 (caspase 7)
- EMP3 (epithelial membrane protein 3 (MAM blood group))
- SERPINB3 (serpin family B member 3)
- ALDH1A3 (aldehyde dehydrogenase 1 family member A3)
- LDLR (low density lipoprotein receptor)
- DDX21 (DExD-box helicase 21)
- PALLD (palladin, cytoskeletal associated protein)
- DUSP4 (dual specificity phosphatase 4)
- HOMER2 (homer scaffold protein 2)
- FERMT2 (FERM domain containing kindlin 2)
- UBE2C (ubiquitin conjugating enzyme E2 C)
- KLF5 (KLF transcription factor 5)
- INPP1 (inositol polyphosphate-1-phosphatase)
- GEM (GTP binding protein overexpressed in skeletal muscle)
- EGR3 (early growth response 3)
- ADGRE5 (adhesion G protein-coupled receptor E5)
- F2R (coagulation factor II thrombin receptor)
- LGALS2 (galectin 2)
- LOC100286895 (cell division cycle 27 homolog pseudogene)
- UGCG (UDP-glucose ceramide glucosyltransferase)
- NCK1 (NCK adaptor protein 1)
- RRS1 (regulator of ribosome synthesis 1)
- SFN (stratifin)
- MTCL1 (microtubule crosslinking factor 1)
- JMJD6 (jumonji domain containing 6, arginine demethylase and lysine hydroxylase)
- DSP (desmoplakin)
- UAP1 (UDP-N-acetylglucosamine pyrophosphorylase 1)
- SON (SON DNA and RNA binding protein)
- CD58 (CD58 molecule)
- LRRC59 (leucine rich repeat containing 59)
- GRWD1 (glutamate rich WD repeat containing 1)
- F3 (coagulation factor III, tissue factor)
- FZD7 (frizzled class receptor 7)
- ECI2 (enoyl-CoA delta isomerase 2)
- AGR2 (anterior gradient 2, protein disulphide isomerase family member)
- MAP7 (microtubule associated protein 7)
- GLIPR1 (GLI pathogenesis related 1)
- KIF5C (kinesin family member 5C)
- IMPA2 (inositol monophosphatase 2)
- COMP (cartilage oligomeric matrix protein)
- EZR (ezrin)
- SERPINE2 (serpin family E member 2)
- RGS2 (regulator of G protein signaling 2)

Down-regulated or lower (139):
- ACP3 (acid phosphatase 3)
- ALDH1A1 (aldehyde dehydrogenase 1 family member A1)
- APOA1 (apolipoprotein A1)
- ATM (ATM serine/threonine kinase)
- ATP11B (ATPase phospholipid transporting 11B (putative))
- ATP1A2 (ATPase Na+/K+ transporting subunit alpha 2)
- BCHE (butyrylcholinesterase)
- BLNK (B cell linker)
- C14orf132 (chromosome 14 open reading frame 132)
- CADM1 (cell adhesion molecule 1)
- CAST (calpastatin)
- CCNB2 (cyclin B2)
- CD24 (CD24 molecule)
- CD44 (CD44 molecule (IN blood group))
- CDK19 (cyclin dependent kinase 19)
- CERS6 (ceramide synthase 6)
- CFD (complement factor D)
- CLDN3 (claudin 3)
- COL5A2 (collagen type V alpha 2 chain)
- CPA3 (carboxypeptidase A3)
- CRABP1 (cellular retinoic acid binding protein 1)
- CRABP2 (cellular retinoic acid binding protein 2)
- CRK (CRK proto-oncogene, adaptor protein)
- CXCL12 (C-X-C motif chemokine ligand 12)
- CXCR4 (C-X-C motif chemokine receptor 4)
- CYP4B1 (cytochrome P450 family 4 subfamily B member 1)
- DCN (decorin)
- DDX3Y (DEAD-box helicase 3 Y-linked)
- DEFA5 (defensin alpha 5)
- DIAPH2 (diaphanous related formin 2)
- ECM1 (extracellular matrix protein 1)
- EFHC1 (EF-hand domain containing 1)
- EFS (embryonal Fyn-associated substrate)
- EGFL6 (EGF like domain multiple 6)
- EIF1AY (eukaryotic translation initiation factor 1A Y-linked)
- EIF5A (eukaryotic translation initiation factor 5A)
- ELANE (elastase, neutrophil expressed)
- EMX2 (empty spiracles homeobox 2)
- FAM107A (family with sequence similarity 107 member A)
- FBXL7 (F-box and leucine rich repeat protein 7)
- FGG (fibrinogen gamma chain)
- FLRT3 (fibronectin leucine rich transmembrane protein 3)
- GAS1 (growth arrest specific 1)
- GNAS (GNAS complex locus)
- GOLGA8A (golgin A8 family member A)
- GPM6B (glycoprotein M6B)
- GREM1 (gremlin 1, DAN family BMP antagonist)
- GUSBP3 (GUSB pseudogene 3)
- H2AC6 (H2A clustered histone 6)
- H2BC12 (H2B clustered histone 12)
- H2BC8 (H2B clustered histone 8)
- HBB (hemoglobin subunit beta)
- HSD17B6 (hydroxysteroid 17-beta dehydrogenase 6)
- IGHM (immunoglobulin heavy constant mu)
- IGL (immunoglobulin lambda locus)
- ITGB1BP1 (integrin subunit beta 1 binding protein 1)
- KDM5D (lysine demethylase 5D)
- LAMP1 (lysosome associated membrane protein 1)
- LIMCH1 (LIM and calponin homology domains 1)
- LOC100505650
- LRRC17 (leucine rich repeat containing 17)
- LYZ (lysozyme)
- MAL (mal, T cell differentiation protein (MAL blood group))
- MKNK2 (MAPK interacting serine/threonine kinase 2)
- MMP7 (matrix metallopeptidase 7)
- MOXD1 (monooxygenase DBH like 1)
- MT1E (metallothionein 1E)
- MT1F (metallothionein 1F)
- MT1G (metallothionein 1G)
- MT1H (metallothionein 1H)
- MT1HL1 (metallothionein 1H like 1)
- MT1X (metallothionein 1X)
- NAP1L1 (nucleosome assembly protein 1 like 1)
- NCAM1 (neural cell adhesion molecule 1)
- NDNF (neuron derived neurotrophic factor)
- NEBL (nebulette)
- NEFL (neurofilament light chain)
- NFATC3 (nuclear factor of activated T cells 3)
- NSG1 (neuronal vesicle trafficking associated 1)
- OLFM1 (olfactomedin 1)
- OLFML3 (olfactomedin like 3)
- ORC1 (origin recognition complex subunit 1)
- PAN2 (poly(A) specific ribonuclease subunit PAN2)
- PCBP2 (poly(rC) binding protein 2)
- PCP4 (Purkinje cell protein 4)
- PEG10 (paternally expressed 10)
- PID1 (phosphotyrosine interaction domain containing 1)
- PLAAT1 (phospholipase A and acyltransferase 1)
- PLXNC1 (plexin C1)
- POLG2 (DNA polymerase gamma 2, accessory subunit)
- POLR2I (RNA polymerase II subunit I)
- PON3 (paraoxonase 3)
- PPP1R3C (protein phosphatase 1 regulatory subunit 3C)
- PPP2R3C (protein phosphatase 2 regulatory subunit B''gamma)
- PRIM1 (DNA primase subunit 1)
- PROM1 (prominin 1)
- PRR15L (proline rich 15 like)
- PRRC2C (proline rich coiled-coil 2C)
- PSMD4 (proteasome 26S subunit ubiquitin receptor, non-ATPase 4)
- PVALB (parvalbumin)
- RASSF2 (Ras association domain family member 2)
- RNF167 (ring finger protein 167)
- S100A8 (S100 calcium binding protein A8)
- SCGB1A1 (secretoglobin family 1A member 1)
- SCNN1A (sodium channel epithelial 1 subunit alpha)
- SELENBP1 (selenium binding protein 1)
- SELENOP (selenoprotein P)
- SEMA4C (semaphorin 4C)
- SERPINA3 (serpin family A member 3)
- SERPINF1 (serpin family F member 1)
- SFTPC (surfactant protein C)
- SLC2A5 (solute carrier family 2 member 5)
- SLC30A1 (solute carrier family 30 member 1)
- SLC34A2 (solute carrier family 34 member 2)
- SOBP (sine oculis binding protein homolog)
- SORL1 (sortilin related receptor 1)
- SOX2 (SRY-box transcription factor 2)
- SUPV3L1 (Suv3 like RNA helicase)
- SUV39H1 (SUV39H1 histone lysine methyltransferase)
- SYT1 (synaptotagmin 1)
- TBCB (tubulin folding cofactor B)
- TBX3 (T-box transcription factor 3)
- TCF4 (transcription factor 4)
- TF (transferrin)
- TFPI (tissue factor pathway inhibitor)
- TGFBI (transforming growth factor beta induced)
- TGM4 (transglutaminase 4)
- TOB1 (transducer of ERBB2, 1)
- TPPP3 (tubulin polymerization promoting protein family member 3)
- TRIL (TLR4 interactor with leucine rich repeats)
- TRIM22 (tripartite motif containing 22)
- TRIM36 (tripartite motif containing 36)
- TTTY15 (testis expressed transcript, Y-linked 15)
- TXNDC9 (thioredoxin domain containing 9)
- UQCRB (ubiquinol-cytochrome c reductase binding protein)
- USP9Y (ubiquitin specific peptidase 9 Y-linked)
- YWHAE (tyrosine 3-monooxygenase/tryptophan 5-monooxygenase activation protein epsilon)
- ZMIZ1 (zinc finger MIZ-type containing 1)
- ZNF652 (zinc finger protein 652)
